# BRD-K17705111

Organism: Homo sapiens
Source: Harmonizome dataset LINCS L1000 CMAP Chemical Perturbation Consensus Signatures
Set type: small molecule perturbation
Association: gene-small molecule associations by differential expression of gene following small molecule perturbation
Measurement: gene expression by L1000 assay

Increased expression (88):
TERT CISH CA5A PROC FUT8 NFKBIB CCR5 PTPRN2 CHRM2 DNAAF5 ZDHHC14 ERCC8 PIM2 SLC34A1 SPOUT1 TLR6 CADM3-AS1 SNX10 BPHL NELFB FTCD CEACAM3 CACNA1H BCL2 TMEM176A
GZMA RPA3 ASB6 ZNF576 VNN2 RTF2 IL18BP ADAM30 EPB41L4A FPR3 MNAT1 TUSC2 NR1I2 ITIH2 CCRL2 ZNF35 HNRNPL FGF21 PLEKHG3 FANCC TLR1 MYCN R3HCC1 PMFBP1 DRC11
EPHB2 FAM50B ZNF134 CASP2 ITIH1 SLAMF8 NCF4 ORM1 PROX1 ARMC8 ZNF175 PLEKHO2 PDE7B P2RY13 FCGR3B A1CF PIPOX MAN1B1 DDIT3 KLKB1 TEX11 DNAH17 TPMT KHK GLYAT
DOLK FOXN3-AS2 ELP4 KIT CSTF2 PWWP3A LANCL2 PTPRC PCDHB11 NUP214 AMBP GJD2 HSPBP1

Decreased expression (111):
- INSIG1 (insulin induced gene 1)
- CALCR (calcitonin receptor)
- PSG3 (pregnancy specific beta-1-glycoprotein 3)
- TNFRSF21 (TNF receptor superfamily member 21)
- CRABP2 (cellular retinoic acid binding protein 2)
- GSTA4 (glutathione S-transferase alpha 4)
- SCD (stearoyl-CoA desaturase)
- NDUFAF5 (NADH:ubiquinone oxidoreductase complex assembly factor 5)
- MID1IP1 (MID1 interacting protein 1)
- CRYBG2 (crystallin beta-gamma domain containing 2)
- TRPM1 (transient receptor potential cation channel subfamily M member 1)
- TEX41 (testis expressed 41)
- CCDC144A (coiled-coil domain containing 144A)
- RAD21L1 (RAD21 cohesin complex component like 1)
- RPL12 (ribosomal protein L12)
- MC2R (melanocortin 2 receptor)
- NSDHL (NAD(P) dependent 3-beta-hydroxysteroid dehydrogenase NSDHL)
- PSG4 (pregnancy specific beta-1-glycoprotein 4)
- PTPN13 (protein tyrosine phosphatase non-receptor type 13)
- RAPGEFL1 (Rap guanine nucleotide exchange factor like 1)
- ZNF185 (zinc finger protein 185 with LIM domain)
- TMEM187 (transmembrane protein 187)
- CYP11B1 (cytochrome P450 family 11 subfamily B member 1)
- ACAD10 (acyl-CoA dehydrogenase family member 10)
- BCL2L13 (BCL2 like 13)
- CASQ1 (calsequestrin 1)
- GPR85 (G protein-coupled receptor 85)
- MSMO1 (methylsterol monooxygenase 1)
- TPT1 (tumor protein, translationally-controlled 1)
- TRPC6 (transient receptor potential cation channel subfamily C member 6)
- CNTN5 (contactin 5)
- F2RL3 (F2R like thrombin or trypsin receptor 3)
- ADIPOR2 (adiponectin receptor 2)
- DLG4 (discs large MAGUK scaffold protein 4)
- PSG2 (pregnancy specific beta-1-glycoprotein 2)
- PAQR5 (progestin and adipoQ receptor family member 5)
- VHL (von Hippel-Lindau tumor suppressor)
- SC5D (sterol-C5-desaturase)
- DHCR7 (7-dehydrocholesterol reductase)
- MYO7B (myosin VIIB)
- CYP51A1 (cytochrome P450 family 51 subfamily A member 1)
- SPATA31F2P (SPATA31 subfamily F member 2, pseudogene)
- NPY2R (neuropeptide Y receptor Y2)
- KLF8 (KLF transcription factor 8)
- ADAMTS20 (ADAM metallopeptidase with thrombospondin type 1 motif 20)
- ASCC1 (activating signal cointegrator 1 complex subunit 1)
- FADS1 (fatty acid desaturase 1)
- MSTN (myostatin)
- MAML3 (mastermind like transcriptional coactivator 3)
- FAM13C (family with sequence similarity 13 member C)
- MAGEA8 (MAGE family member A8)
- CYSLTR2 (cysteinyl leukotriene receptor 2)
- CEP295 (centrosomal protein 295)
- PCDHA2 (protocadherin alpha 2)
- PTGFR (prostaglandin F receptor)
- LCOR (ligand dependent nuclear receptor corepressor)
- RPL22 (ribosomal protein L22)
- STAG3L4 (STAG3 cohesin complex component like 4 (pseudogene))
- LETMD1 (LETM1 domain containing 1)
- ORMDL2 (ORMDL sphingolipid biosynthesis regulator 2)
- SIM1 (SIM bHLH transcription factor 1)
- INHA (inhibin subunit alpha)
- LAMB4 (laminin subunit beta 4)
- ANKRD36BP2 (ankyrin repeat domain 36B pseudogene 2)
- MAGEA11 (MAGE family member A11)
- SLC29A2 (solute carrier family 29 member 2)
- PPEF2 (protein phosphatase with EF-hand domain 2)
- MAGEB3 (MAGE family member B3)
- CTNNA2 (catenin alpha 2)
- PSG5 (pregnancy specific beta-1-glycoprotein 5)
- RHCG (Rh family C glycoprotein)
- TGM4 (transglutaminase 4)
- PAX4 (paired box 4)
- AGTR2 (angiotensin II receptor type 2)
- SNHG3 (small nucleolar RNA host gene 3)
- DLD (dihydrolipoamide dehydrogenase)
- GTPBP10 (GTP binding protein 10)
- MCF2L2 (MCF.2 cell line derived transforming sequence-like 2)
- H2AC25 (H2A clustered histone 25)
- PSG7 (pregnancy specific beta-1-glycoprotein 7)
- SQLE (squalene epoxidase)
- RAB40A (RAB40A, member RAS oncogene family)
- RAG2 (recombination activating 2)
- FAM135A (family with sequence similarity 135 member A)
- CADPS (calcium dependent secretion activator)
- OR2B2 (olfactory receptor family 2 subfamily B member 2)
- POU4F1 (POU class 4 homeobox 1)
- MORC1 (MORC family CW-type zinc finger 1)
- CDH12 (cadherin 12)
- ADCY10 (adenylate cyclase 10)
- CLSPN (claspin)
- FCF1 (FCF1 rRNA-processing protein)
- SDR39U1 (short chain dehydrogenase/reductase family 39U member 1)
- CHGB (chromogranin B)
- GS1-600G8.3 (unknown transcript)
- TMPRSS11E (transmembrane serine protease 11E)
- MYH1 (myosin heavy chain 1)
- ELOA2 (elongin A2)
- POU1F1 (POU class 1 homeobox 1)
- ZNF674 (zinc finger protein 674)
- MED13L (mediator complex subunit 13L)
- MRPS16 (mitochondrial ribosomal protein S16)
- MTRF1L (mitochondrial translation release factor 1 like)
- FXYD3 (FXYD domain containing ion transport regulator 3)
- KCNN2 (potassium calcium-activated channel subfamily N member 2)
- BEX4 (brain expressed X-linked 4)
- BTG1 (BTG anti-proliferation factor 1)
- POMZP3 (POM121 and ZP3 fusion)
- SLC39A6 (solute carrier family 39 member 6)
- PLA2G1B (phospholipase A2 group IB)
- GRIK1 (glutamate ionotropic receptor kainate type subunit 1)
